Perturbed factor: JUND (DataSet_03_144)
Species: Homo sapiens
Database: KnockTF
Method: differential expression after knockdown or knockout of a transcription factor or cofactor; direction is not given

Most changed genes, in the source's order (500):
SERPINB4, JUND, CP, PTGS2, ARL14, CTH, PRDX3, SERPINB3, CLIC3, MMP13, SERPINE2, CCNA1, TSPAN1, BMP2, DDIT4, AKR1B1, TMEM163, RFX6, EOMES, ADRB2, S100P, TRIM31, ZNF616, ASS1, SEMA3C,
TNFAIP6, PRSS35, AKR1B10, SLC44A4, IFNB1, GJB2, ZNF267, LOC728392, GIMAP2, ADM, KCNJ2, TNFSF15, TLR2, ZNF658, IL12A, CDH1, C2CD4A, C10orf55, PLCD4, MMP10, ZNF805, CYP1B1, AKR1C1, SMAD7, FBXO2,
GK, SYT14, VNN3P, SPOCK3, AKR1C3, EPHA5, SLITRK6, ARG2, EHF, EPCAM, IL7, TEX19, TMEM45B, GK3, FAM114A1, C1S, ESM1, SLPI, ITIH2, SAMD5, RBM34, PRMT6, SYTL1, ADRA2B, ANXA10,
WFDC10B, TIPARP, DNER, GCNA, LOC401052, SYTL2, SERPINB7, GALNT1, FES, CMTM7, RSPH1, DPH3P1, CAPN8, GBP2, BMP3, TBC1D8B, HCP5, NDRG4, ZNF708, COXFA4L3, CBX4, MMP7, ZNF675, PHC1, PRR3,
TFF2, DCBLD1, ARRDC3, GPC6, TMEM117, VWDE, GNB4, TCF4, CALML5, ACTR3C, ADAMTS3, MAP7D2, TRIM6, SRD5A3, EID3, SLC39A8, SHISA2, PRAP1, VCAN, SRD5A1, MAN2B2, CRYBA4, CASP7, ACE2, STK31,
PTGFR, GPR19, FBXO32, GPR87, KDM2A, RGS9BP, FBXO16, STAT4, PDE2A, SYCE2, CCR1, ZNF678, AIM2, CA12, HOXD8, GPR146, CHGB, C2orf15, C4BPB, ST20-AS1, SERPINA4, GCAT, HMMR, ZNF253, RAB17,
SCNN1D, PIR, SERPINE1, NEUROG3, GLCE, PAQR5, LCOR, IL1A, FOS, SLC16A6, IRX5, NRK, EPHX1, CHRNA1, KRT80, ZNF383, RAB27B, SH3GL2, ZNF165, SLC5A3, ADGRF1, KBTBD8, LINGO2, KDELR3, TNFRSF18,
NUDT13, TSPAN31, REPS2, WIPI1, TXNIP, CORT, ENDOD1, RNF125, DNAJB9, NUDT11, GABRR1, GOLT1A, PHOSPHO2, MMP3, HERC5, G6PC2, SNAP91, FBXO17, OR52D1, ALDH3A1, KIF2C, ZDHHC16, ZNF711, CAV3, H1-10,
TMEM52, WNT7A, NAGA, ASB11, F3, BTN3A3, F10, PIP5K1A, SERPINI1, EBF4, NDRG1, PCDHB14, LXN, PCNX3, C8orf44, ZNF516, CHRM5, PTPN20, FGF13, FRS3, VNN1, TFPI2, GFPT1, HYAL4, RGS19,
LUZP2, C6orf120, LYPD3, MANEAL, CDO1, LOX, HHIP, ATP1B1, H2AC16, APH1B, ZNF721, KLRA1P, ADAMTS15, C1orf116, NEURL3, TAL2, LOC646903, OR6B1, STIL, CDKN1C, TXK, KYNU, HMCN1, SNPH, IMPA2,
EML1, GSC, ISLR2, G0S2, ACTL9, CNR2, BCL2A1, MCAM, GABBR2, ALDH3A2, HTR2B, IL33, POLD1, ATP10D, CAMK2N1, MAP7, F2RL2, NECAB2, NRM, SERPIND1, TDRD6, KDR, TLR6, CFAP276, TSPAN13,
PODXL, CDA, MBOAT1, PIWIL4, SCARNA17, FJX1, ARHGAP36, CLEC2B, KRT15, B3GNT3, FOXA2, ZNF681, ERO1A, ETFB, FAM181A, ZNF385A, ZNF680, LCK, NACC2, PATL2, HEY1, H2BC21, ALDOC, C6orf58, SKA3,
BANK1, TSPAN15, MED11, ZNF91, MATR3, KLHDC3, DPY19L1P1, CFD, ZNF652, CTSH, C1R, STX12, CYP2J2, FUT4, KCNJ8, KHDRBS3, PLA1A, ATAD5, MIR3916, PAPSS2, LPAR4, APOBEC3B, CYP7B1, OASL, CUX1,
LRFN5, NPTX1, FRAT1, CRISPLD1, ARHGEF9, ZDHHC8BP, GPT2, AOC2, DHRS13, ITGB8, CLASP2, RUNDC3B, ANGPTL6, ARL4C, FOXA1, LEPR, MFSD6, KLHDC8B, PLA2G3, C4orf36, KISS1R, NUPR1, C15orf32, RERGL, AKAP5,
HLA-DQA1, KRTAP9-4, ANKRD13C, PRR15, C1QTNF7, TRIM17, LENEP, NOLC1, GBX1, SCIN, CD55, SPMIP4, VIM, ABCC3, TRPM8, IFT70A, CARD18, HBP1, RND1, CFHR4, ARHGEF26, PGM2L1, TMEM61, ELMO1, LRRC39,
TNNI1, ARHGEF3, JMY, ADGRF4, ZNF565, ZNF702P, MASTL, AGR2, BAIAP2L1, SYT11, SCARA5, SERPINB2, FAM47B, PANK1, ZNF141, MXRA5, GBX2, GNB3, NCK1, C8G, ELF3, CBLN2, SPRR4, UCN2, RNASE4,
ADAM6, NR2F1, PRPS2, MSX1, CFAP263, CFB, FBXL7, CNN3, PNRC1, LTB, EXOC3-AS1, SLC13A5, NOG, PLPP2, TFDP3, SLC37A2, DGKK, CBY3, SERPINA12, MRAP2, NTM, CLEC10A, H4C9, H3C6, P2RX4,
CKS1B, MTRES1, TCL1B, CC2D2B, CXCR4, LAMC2, DENND4A, DNASE2B, HOOK2, ATG4A, SKA1, SLCO5A1, RAB25, KRT1, CDCA3, MXD1, SLC38A5, POLD4, TAS2R1, NLRC3, BTBD18, DNMT3L, PRRT3, KRT75, TUBBP5,
INGX, NBEA, LCN15, FIGLA, RSPH9, XRCC4, LRRC23, OR2J3, CITED1, ADH7, SPINT1, COL8A1, P2RY13, SELENBP1, NID2, PCDHB3, PRKAA2, CDK19, CDNF, CDS1, ZNF530, SUMF1, HACE1, CRYBB2, DNAAF11,
CMTM3, CRYM, PLAT, CCDC112, POM121L12, LOC145474, SBSN, ALDH8A1, FAM167A-AS1, CFAP44, RXFP2, THAP10, ZNF575, DPY19L3, PIK3CA, GTSF1, LYZL1, DNAJC12, SLC2A10, SLURP1, HHEX, IFT70B, SPANXB1, ADI1, SPINT2
